# Levetiracetam

Organism: Homo sapiens
Source: Enrichr library LINCS L1000 Chem Pert Consensus Sigs
Set type: genes differentially expressed after treatment with a drug or compound
Resource: https://maayanlab.cloud/sigcom-lincs/#/Download

Up-regulated or higher (246):
KLF7, CD93, FKBP4, ADRB2, RBM39, HSPH1, CHD9, EDRF1, TMT1A, SLC37A4, MICU2, AZU1, KBTBD11, EIF4G1, NOTCH2NLA, HEATR1, HNRNPA1, RPS4Y1, GSPT2, HSPA4L, NR2F2, CCNL2, SPATS2L, TAF2, LUC7L3,
EIF5B, GPD1L, LRRC41, APOD, MCAM, PUM1, HMBOX1, MGP, TMEM176B, ANKRD11, SLC6A15, PDGFD, OGN, RUFY3, THBS4, COL5A2, PPP1R13B, PLEKHA5, COL4A2, NPIPA1, PLXND1, PI4KA, ZFHX4, HELLS, TIAM1,
PROCR, PHKA2, GPER1, BGN, CCNF, C2CD2, TACC2, NAA15, PIK3C2B, PTHLH, ESPL1, FMO1, MYH10, ZNF562, EPHA3, EPHB2, GOLGA8A, ASAP1, RGS5, CALD1, CREBBP, ATAD2, OLFML2B, P3H2, NUP85,
HOXC6, SLIT2, AEBP1, SHCBP1, NOLC1, MTCL1, OXA1L, E2F8, PCMTD2, TRIM22, RAB40B, SCML1, BNIP2, PRUNE2, TCF4, LRCH4, MED1, METTL17, FGFR1, LTBP2, HAUS3, SNAP25, LAMP5, CXCL14, OSBPL10,
IFITM1, SRSF4, RERE, PLXDC1, COL16A1, HOXC10, NCAPD3, NCALD, MAST2, OPN3, EXPH5, C2CD5, SDHA, GTSE1, PXDN, SLC35D1, LAP3, VWF, METTL3, PDGFRL, GUSB, CAPN6, NCAPG, ASPM, ADAMTS1,
CREB1, SPOCK2, ERBB2, ELANE, FLRT2, CDH11, GALNT14, CNDP2, FKBP5, COL14A1, SORBS3, ZNF266, SEC14L1, RUNX3, RPL10, NLGN4X, PBX3, CASP7, LTB, CHSY1, NPIPB3, MX1, HMGCS1, HNRNPA2B1, MFAP2,
ADIRF, NREP, NUSAP1, JPT2, RELB, KIAA0753, CHN2, PRPF4, MAGEA4, SCAF4, STAP2, MTUS1, PHTF2, SOBP, PENK, PAFAH1B1, KLHL21, SLC35E2B, TJP2, SASH1, AQP3, ECPAS, KMT2A, LY6E, CTBP2,
SPARCL1, TMEM176A, NFIB, ZDHHC17, HAUS2, DNM1L, SLC27A2, INPP4B, PWP1, MEOX2, WWC3, TTC39A, ADGRG6, CHTOP, VCAM1, NES, ATP2A2, GOLGA8H, SKP2, MAGED1, NBPF10, NASP, COL4A1, SERPINF1, COL3A1,
PNN, RAD51AP1, SORL1, SEMA6A, IGFBP2, SLC12A2, SETBP1, ZNF532, TUBGCP3, INPP5A, GAREM1, DCLK1, IFITM2, LONP2, PPP3CA, TARP, ALOX15B, SCRIB, RAPGEF5, DEGS1, HMGB1, ZCCHC2, CCDC92, TMCC1, ITIH5,
SC5D, PLXNA1, ADD3, NYNRIN, COL5A1, SYT1, KIF14, GUCY1A1, ADI1, SRRT, ADGRA3, SMC1A, PUF60, GPX7, PPT2, KLK10, AGO2, NEFM, NKTR, VAT1, TOP2A

Down-regulated or lower (248):
ACOT13, ACOX2, ADA2, ADAM9, ADH1B, ADH5, ADM, AFP, AKR1B10, ALDH1A2, ALDH3A1, ALDH3A2, ALDOA, AMIGO2, ANXA1, ANXA5, AP1S2, APOA2, ARF4, ASPH, ATF3, ATRAID, BAG2, BAMBI, BCL2A1,
BEX1, BEX4, BLVRB, BTG3, C5AR1, CAMK2N1, CCN1, CD163, CD300A, CD44, CD48, CD52, CD84, CD86, CDKN3, CGRRF1, CHAC1, CHI3L1, CHI3L2, CIAO2B, CLEC7A, CLGN, CNIH1, CNN1, CNN3,
COG7, COTL1, COX7A2, CPA3, CREM, CTSS, CXADR, CXCL5, CXCL8, CYBB, DCT, DDIT4, DHRS7, DLK1, DPM3, DSP, DUSP3, DUSP5, EMP1, ENO2, ENTPD1, EPHX1, EVI2A, FAM162A, FGR,
FKBP1B, FOLR1, FTH1, FTL, G6PD, GALNT12, GALNT3, GBE1, GJA1, GM2A, GNG11, GOLT1B, GPSM3, GPX1, GPX3, GREM1, GSTM3, GSTO1, GTF2H5, HACD1, HDAC9, HES1, HMOX1, HNMT, HOPX,
HSBP1, HSPA2, IFT27, IGFBP5, IGFBP6, IKBKE, IKZF1, IQGAP2, JUN, KDM3A, KRT15, KRT19, KRT5, KRT7, KRT8, KYNU, LGMN, LMBRD1, LOX, LSP1, LTF, LY96, LYRM4, MAFF, MAL,
ME1, METRN, METTL5, MMD, MMP12, MRPS12, MRPS16, MS4A4A, NAMPT, NDN, NDUFA3, NDUFA6, NEBL, NELL2, NPC2, NPR3, NQO1, NR1D2, NR1H2, NRCAM, NTS, OPHN1, OSTM1, P4HA1, PBX1,
PCSK1N, PDE4A, PDE8B, PDGFRA, PDK4, PECR, PEG10, PERP, PFKL, PHLDA1, PHLDA2, PID1, PITX1, PKM, PLAAT1, PLK2, PLOD2, PLPP3, PLS1, PMEL, PODXL, POLR2L, PPP2R3C, PRKCQ, PSMB3,
PTP4A1, PTTG1, PTX3, RAB25, RAB27A, RABAC1, RASGRP1, RBP4, RGS1, RHOB, RHOC, RIOK3, RNASE6, RND3, RRAS, S100A2, S100A7, S100A8, S100A9, S100P, SAMSN1, SAT1, SCD5, SCGB2A1, SCN3A,
SDC2, SEC61G, SERPINA3, SERPINA5, SF3B5, SFN, SLC11A1, SLC67A1, SLC7A7, SLPI, SNAI2, SORT1, SPCS1, SPINK2, SSBP2, SST, STC1, STX8, STXBP2, TACSTD2, TCEAL9, TCIM, TEX30, TGFB1, THBS1,
THOC7, TIMM9, TIPARP, TM4SF1, TMEM14B, TMEM158, TMEM45A, TMOD1, TNIP1, TOX, TOX3, TPM4, TREM1, TRIM16, TSPAN31, TUBB2A, TUFT1, TYRP1, UBE2E1, VAV3, VCAN, ZBTB38, ZNF580
